# Throughput Molecule Screening Nrf2-Dependent GSE130294 2

Organism: Mus musculus
Source: Enrichr library RNAseq Automatic GEO Signatures Mouse
Set type: genes differentially expressed between conditions of a GEO RNA-seq study

Up-regulated or higher (250):
Gm14494, Mllt3, Oas1a, Klf15, Glb1, Lrrn4cl, Tmem106a, Enpp5, H2-Q7, Zbp1, H2-K2, Kxd1, Clip4, Dyrk2, Igsf8, H1f0, Dcxr, Fam53b, Vat1l, Neu1, H2-T5, Uap1l1, Optn, Rdm1, H2-Q5,
Cdk15, Ccdc136, Vat1, Apol9b, R3hdm2, Plin4, Ccl11, Fads6, Sord, mt-Nd6, Galnt9, Samd14, H2-T22, Sil1, Hsf4, Mtss2, Fgl2, Scpep1, Gpc1, Fam234a, AI607873, Ccni, Idua, Angpt4, Acbd6,
Erap1, Mpst, Bambi, Plekho1, Rtn4r, Rab27a, Amdhd2, Phyhd1, Ly6e, Isg15, Ogfr, Rragd, Cers1, Asl, Cd82, Dio2, Atp6v0d2, Inhbb, Lsm10, Ociad2, Plaat3, Prkcsh, Tmod1, Tap1, Trim63,
H2-T23, Shc2, Marcksl1, Irf7, Itgb5, Gyg1, Klhl40, Gas7, Mx2, Fam124a, Cilp2, Apba2, Nicol1, Irgm1, Adss1, H2-T24, Rasl11a, Sulf2, Lacc1, Akr7a5, Ccn3, Thra, Ifi47, Trim7, Phf11d,
H2-Q4, Psmb9, Flywch1, Maob, Bst2, Cyba, Slc38a1, Zkscan17, Mustn1, Tor3a, Mindy4, Tlr2, Gpnmb, Cbr1, Hoatz, Dmd, Il18bp, Slc29a3, H2-K1, Sirt2, Lta4h, Oas1g, Gdpd5, Dapk1, Rbck1,
Tgtp2, Naglu, Hvcn1, Tmem268, Zfp41, Txndc16, Naga, Cep170b, Ahnak2, Trafd1, Exoc4, Hexb, Hhipl1, H2-Q1, Ip6k3, Kbtbd11, Gpr143, Gfra1, Phf11b, Hscb, Plcb4, Calhm6, Vegfb, Pkn1, Vim,
Lamc2, Trp53i11, Rsad2, Nupr1, Atp6v1b2, Parp12, Galns, Dhx58, Piezo1, Glmp, Smyd3, H2-Q2, Zxda, Cd274, Mlana, Itgb3, Ifit3, Slc6a8, Snta1, St6gal1, Tmem43, Il23r, Rnf157, Rplp0-ps1, Galm,
Ifit1, Gpr68, Anks6, Maoa, Homer3, Tmem140, Gstt2, Grina, Trim37, H2-D1, Mroh1, Tapbp, Gpr176, Cxcl11, Enho, Haus4, Serpina3m, Itpkc, Dnase2a, Oasl2, Apol9a, Ace, Oas2, Plin3, Sp100,
Agrn, Dock9, Steap3, Echs1, Notch3, Pmm1, Anxa8, Chchd10, Pxylp1, Tbc1d2, Scn1b, Agpat4, BC022687, Cygb, Cxcl9, Fbln7, Plod3, Cd109, Ddt, Cdo1, Siva1, Usp18, Cdkn1c, Adamtsl5, Lgals3,
Anxa11, Psmb8, H2-T10, Mgat4b, Tgtp1, Pik3ip1, Ldhb, H2-Q6, Oplah, C2, Fabp3, Hdac11, Ifit3b, Coch, Oxct1, Vegfd, Nop53, Epm2a, Renbp, Nat8, Coro1b, Nat8f3, Psmb10, Myo1d, Oxa1l

Down-regulated or lower (250):
Maged2, Aox1, Col12a1, Pde4b, Lcp1, Il6, Sema3a, Ndrg4, Uso1, Sstr2, Marco, Mme, Fam13c, Slc41a2, P3h1, Copg1, Calcrl, Timp1, Prkg2, Pcdh19, Ddx4, Rgs4, Rab5a, P4ha2, Arfip1,
Nfib, Hmga2, Dcn, Sod3, Flrt2, Mmp13, Dkk2, Abcc1, Spry1, Wipi1, Trib2, Etv1, Top2b, Adam9, Arrdc3, Cacna1g, Palmd, Il18rap, Ctxnd1, Kdelr2, Serpina3c, Gpm6b, Hdlbp, Il1rn, Rgs16,
Tank, Tmem39a, Cdr2, Dio3, Lyz2, Serp1, Arrdc4, Lama1, Pdzd2, Rtl1, Stt3a, Zfp9, Ehd2, Plcl1, Plpp5, Ccl20, Eef1akmt3, Wnt5a, Loxl2, Arcn1, Fam114a1, Ptgfr, Hpgd, Slc1a3, Dipk2a,
Rnd1, Emp1, Gja1, Ibtk, Far1, Adm, Camk1d, Lztfl1, Msr1, Golt1b, Insig2, Tnfrsf12a, Etv5, 4933427I04Rik, Scd1, Styk1, Calu, Hspa5, Steap1, Efemp1, Tslp, Lgr5, Kcnj2, Adgre1, Sec24d,
Pdlim1, Tm4sf1, Sgms2, Fgf7, Col3a1, Plaur, Ssr1, Hyou1, Nrp1, Cers6, S100a10, Prrc1, Lrrn3, Arsj, Sdc4, Efnb2, Mmp3, Ostc, Steap2, Zfp266, Man1a, Plek, Sema5a, Angpt1, Msh3,
Anxa3, Cxcl1, Myo1b, Meox1, Fam98a, Gca, Lrig1, Sema7a, Dusp6, Bcat1, Angptl4, Fgf2, Slc5a3, Cep41, Rbfox1, Clec4d, Pde9a, Sema3c, Robo1, Fstl1, Cdk7, Chl1, Uba5, Prss23, Fstl3,
Lum, Igfbp3, Cemip, Arf4, Sertad4, Ap1s2, Ccnd1, 6820431F20Rik, Atp2b4, Tspan11, Tm9sf3, Arhgap20, Slc16a1, Tnn, Igip, Zfp354c, Nrg1, Cacna2d1, Lama2, Dnajc3, Fkbp14, Slc11a1, Dnajb9, Col23a1, Abca8a,
Pdgfc, Gnpnat1, Aldh18a1, Fibin, Sap18, Hnrnpa3, Ubfd1, Dock4, Fzd4, Nkd2, Serpine1, Fgf10, Pycr1, Sfr1, Cxadr, Plagl1, Tmem263, Ptgs2, Col11a1, Dpy19l1, Srsf1, Lgr4, C1qtnf7, Hs6st2, Amot,
Ereg, Slco3a1, Rfx3, Cemip2, Timp3, Rbm25, Vcan, Ifngr1, Rcn1, Sec23a, Gdpd2, Gm15421, Tnc, Lif, Dhx9, Sar1a, Copb2, Adgrl3, Lrrc17, Cebpg, Ckap4, Slit2, Pid1, Srsf6, Ikbip,
Cd34, Six4, Prkar2b, Ahr, Sfrp1, Pak1, Lysmd3, Qtrt2, Galnt13, Lclat1, Spred1, Lman1, Tbc1d8b, Slc6a9, Hnrnpdl, Agtr2, Ranbp3l, Magohb, Zfp146, Cggbp1, Slco2a1, Rab23, Sec16b, Brinp1, Cav1

Study: GSE130294
